# GPR110 knockdown 96h MCF7

Organism: Homo sapiens
Source: Enrichr library L1000 Kinase and GPCR Perturbations
Set type: genes differentially expressed after knockdown, knockout, mutation or overexpression of the named gene
Resource: https://clue.io/

Up-regulated or higher (300):
ADAM3A, ADAM5, ADAMTS6, ADGRE5, AGBL3, AIF1, AKAP6, AKT2, ALDOA, AMELX, AP1B1, AP4E1, ARHGEF1, ARHGEF15, ARHGEF38, ATG10, ATP8B3, ATXN3, AVPR2, B3GALT5, BCL2L13, BCO1, BTF3P11, C14orf93, C19orf73,
C22orf46P, CABP2, CACNA2D1, CARMIL1, CATR1, CD300C, CDH8, CDH9, CDON, CDY1, CDYL, CENPC, CEP162, CEP250, CFAP43, CFAP68, CFAP74, CFD, CHAT, CHRM4, CIRBP, CLCA3P, CLUL1, CNTN5, COL11A1,
COLQ, CRACDL, CRYBA1, CTNS, CUL9, CYP2B6, CYSLTR1, DDIT3, DDIT4, DELEC1, DENND1A, DHX32, DIAPH2, DIAPH2-AS1, DISC1, DMC1, DMRT1, DNAJC1, DNALI1, DRC3, EDA, EEF1B2, EIF3M, ELL, EMX1,
ERMAP, EXOSC1, FAM153A, FAM204A, FBXL15, FBXO4, FGF18, FHIP2B, FHIT, FLJ11292, FOXB1, FSCN2, FSHR, GAL3ST4, GALR2, GCM1, GCM2, GHRHR, GIT2, GLRA1, GLRA3, GMEB2, GML, GNGT1, GNRH1,
GRIA3, GRIK4, GRIN2A, GUCY2D, H2BC12, HCG4B, HCG9, HCRTR1, HES2, HESX1, HK3, HNRNPA3P1, HRH3, HRH4, HYOU1, IFNA14, IFNA5, IFNA7, IGF1R, IL22, INE1, INHBC, IRF9, KAZN, KCNA4,
KCNJ2, KHDC1L, KLHL23, KNL1, KRT35, KRTAP1-3, LARP1, LCOR, LGALS8, LIMK2, LINC00837, LINC01587, LIPE, LOC100127886, LOC100131298, LOC100505870, LOC100505960, LOC1720, LOC257152, LOC729164, LPA, LPAL2, LRIT1, LUC7L, MAGEL2,
MAN1A2, MAPK4, MATN3, MAU2, MC3R, MED12, MINAR1, MIP, MLLT10, MLNR, MMP24, MOS, MPL, MTM1, MTMR7, MTRF1L, MYH1, MYH7, MYO3A, NAA60, NAG18, NDUFAB1, NEBL, NMBR, NOTCH1,
NPM1, NR3C2, NRG2, NUP88, ODR4, OR2B6, OR2F2, OR2W1, OR3A1, OR6A2, OVOL2, P2RX2, PAPPA2, PCDH11X, PCDHGB6, PDC, PDE4DIP, PDE6C, PGAP6, PGPEP1, PGS1, PHF3, PLA2R1, PLAAT2, PLCXD1,
POLR1HASP, POTEKP, PPA1, PPIP5K1, PPP1R3A, PPY2P, PRDM9, PRO2012, PSG3, PTH, PTPN1, PTTG2, PURA, PURG, RAB11FIP3, RAD21L1, RARS2, RBM34, RFPL1, RGS6, RIOK3, ROBO4, RPL32, RPL7, RPS3,
RPS6KA6, RUNX1, RXRB, SGCD, SIRT7, SLC22A13, SLC24A1, SLC27A3, SLC4A10, SLC50A1, SMG7-AS1, SMPD2, SOX1, SP4, SPATA31F2P, SPICE1, SPINT2, SPTBN5, SPX, ST8SIA2, STAMBPL1, SUGP1, SYCE1L, SYCP1, SYT12,
TAAR2, TAS2R13, TAS2R14, TAS2R3, TCF20, TEF, TEKT2, TET3, TEX41, THBS3, THRB, TIGD6, TLL1, TM4SF5, TMEM132A, TMEM8B, TPT1P8, TRD, TRIM3, TRMT44, TRPC5, TSHB, TUB, TXK, UGGT2,
VAV3, VENTXP1, VHL, VPS50, WAC, WNT2B, WNT6, WWP2, ZBED5, ZFP36, ZFP69B, ZMYM6, ZNF205-AS1, ZNF224, ZNF277, ZNF280D, ZNF355P, ZNF41, ZNF440, ZNF484, ZNF507, ZNF674, ZNF780B, ZPR1P1, ZZEF1

Down-regulated or lower (300):
KIR2DS1, WAPL, SAC3D1, VAT1, CPNE3, RRP1B, PARL, PDE7B, PFKFB2, POMT2, SYNJ2BP, GEMIN2, POLG, ILK, TRIAP1, SURF2, EXOG, ZNF304, AARSD1, CENPO, WDR83OS, COMMD9, YKT6, GPR137, EFNA2,
FGF23, DIABLO, MCFD2, EXD2, KPNA4, TWF2, IFT22, RPS24, ERH, DNAJC17, TBC1D31, NUP54, REPIN1, CNOT3, PLPPR2, BIN3, SCLY, TBR1, EDA2R, AOC4P, EIF2S1, TADA2A, FBXL5, CDC25C, MYNN,
PRUNE1, GUCY1A1, CLPB, TTC33, VASH2, ICMT, ALOX12, PIGC, NFKB2, HNRNPDL, GRWD1, TONSL, TTTY15, TSR1, PSMC1, TCEA2, HOMER2, LRFN3, ITGB5, DPH2, AGK, VPS35L, MBIP, ZFP37, YME1L1,
LCAT, ABHD6, NRF1, NDUFAF5, C17orf75, CCIN, UTP20, DTX3, GET1, SLC16A1, SFMBT1, EIPR1, PIN1, B3GNT4, SUCLA2, SCN5A, NASP, ADORA1, CADM4, MTA2, E2F3, RNF2, MSC, KIR2DS2, AFG2B,
INPP1, ECD, SEMA6D, SLC1A6, NCBP2, GPN3, TNFRSF11A, RIF1, TASOR, ETV1, C9orf40, CLIP2, CISD1, EMC8, TIA1, BBS10, PAFAH1B1, PCID2, LBR, PTTG3P, PWP1, ZNF318, TRIP12, PEX12, ZNF586,
ATP9B, POP5, KCNAB3, GDNF, KDELR2, APC2, RPS10, BLTP2, ZMYM2, RAB27A, NOP56, SMIM14, NKRF, CBX5, DNAJC16, POLD1, ARFGAP1, CEND1, CCDC93, ERAP1, PSMD11, WDR62, FGF17, PRLH, NUP85,
IL18BP, MADCAM1, PSME1, ZNF250, TMEM109, TRAK2, MFAP3, DNTTIP2, CCNF, RPS27, AP1G1, RPS15A, EBNA1BP2, KSR1, HDGFL3, CEBPE, SLC35F2, NNT, BATF3, ONECUT2, NRG1, ONECUT1, PPP2CA, MRPL19, PSMD2,
EXOSC4, DDB1, PMS2P3, MAX, H4C13, RTF1, CBL, CYP3A43, UBE2D1, ERCC2, NDUFA9, POLR2D, SPG21, FMO4, BAHD1, GLYAT, DMWD, QKI, LMTK1, GSTA4, PNMA3, NEUROG3, SMARCD2, DICER1, FANCA,
AMFR, APBA3, COG4, PPM1D, MKLN1, RPL27, DUSP3, NLGN3, OR2H2, DR1, PPIG, CHEK2, ACP6, CYP4F2, PRKX, VCX2, CCT2, NRAS, TLX1, NDC80, PKD2L1, POLR3F, KIF25, SPACA1, DSCC1,
CCKAR, MTHFD1, PPP6R1, HOMER1, WNT16, CLASP2, TMED9, DTYMK, RNF121, LMNB2, SMIM8, TICAM1, SORBS3, ATG7, NEUROD4, COPS4, RPL7A, PPP1R2C, GPR50, WNT8B, DRP2, ADCK2, EIF5A, SEMA6B, CCL2,
CD36, LMNA, CENPA, TMPO, BFSP2, PAK1IP1, RPL21, LRRC40, BIRC5, RAD51D, RNPS1, CCDC70, NCOR1, DFFB, C2CD5, PIH1D1, FOSL1, RNF25, STK25, HSF2, SIPA1, RNF170, TFAM, SPDL1, TUBA1B,
NUDT7, UNG, UBE2N, INSL3, USP6NL, NPAS3, SYMPK, RCE1, ACADS, ABLIM1, AUNIP, NUDT1, PPP4R3B, TIMCC, BLZF1, SPP1, ANP32E, DCAF15, LAP3, SEPTIN8, DNMT1, DLAT, LYN, TYMS, HROB
